Organism: Homo sapiens
Source: Harmonizome dataset CM4AI KOLF21J CRISPRi Gene Perturbation Atlas
Set type: gene perturbation
Association: gene-gene perturbation associations by differential expression of gene A following perturbation of gene B
Measurement: gene expression by RNA-seq

Increased expression (212):
TMEM191B, CYP4F12, BHLHE40, PRLR, TMEM217, RTN4IP1, SHE, ADAT3, LRRIQ4, PTGFR, RFPL3, ADAD2, GJB4, RNF43, KCNJ1, BMP8A, LYVE1, NEU4, SSTR3, KCNMB1, MISP, LRRC63, CRYGA, WAS, MAST1,
KRTAP12-1, PRSS21, OXER1, RP1, GPRC5D, TRAF3IP3, RNASE6, RNASE9, KRTAP5-2, AVP, SPHK1, ACY3, PRDM1, PNLDC1, KIAA1755, SLC10A5, STAP1, SPNS3, TBC1D3I, FMO2, IFIT1B, NPIPB8, GDF7, GPR83, VCX3B,
S100G, CCR4, AVPR1B, TMOD4, SEPTIN14, WASL-DT, PRRT1B, ZNF593OS, SPAAR, CFAP276, MEIOSIN, ERFE, CFAP141, GJD3, ARMS2, ZNF257, MYBPHL, SLC6A4, RXFP1, ACTG2, NXPH4, PGAM4, MUC1, ADIPOQ, SPATA31F3,
LAPTM5, GJA9, TLR8, TLR1, LRIT3, GGT5, DTHD1, LOC390937, FAM153A, SYCP2, PCDHB6, SYNGR4, BCL3, SPATA3, C11orf16, SLC52A1, TBC1D10C, CAMK2A, FAM222A, KCNA3, CXCR4, VNN2, APOC2, BTNL3, C6orf163,
EFCAB3, GP9, LCNL1, EDN3, CLEC4G, MAMLD1, RANBP3L, ACSBG2, CRYBA1, CSF1R, SLC4A1, ITGB7, BEAN1, CHIT1, LY6G6D, KLK4, EPGN, NAT8, TEKT5, ABHD12B, IP6K3, AGXT2, NUPR1, PCDHGA2, P2RX7,
ESAM, HLA-DQB2, CARNS1, FCER1G, TRPM5, TEX35, MT1A, TMPRSS13, CHRM1, CBFA2T3, PSMA8, TMEM156, ABCD2, SEZ6L, FCAR, PSORS1C1, ARHGAP40, SPRN, CGA, CYP3A43, RUFY4, KMO, GNG8, TTC24, PRAM1,
SUN3, SLC17A2, DRC1, SP100, C10orf88, LPP, LDB3, FAM131B, C1D, NABP2, RASA1, NPLOC4, SHISA2, RNF4, RSPH14, GCNT7, CACNA2D4, WNT3A, EMILIN1, SLC5A8, GALE, FAM133B, IFNLR1, SPDYE2, CDKL2,
INHBA, SULT2B1, FLRT3, CD177, PON3, CBX4, FAM193B, NDUFAF6, FBXO46, GALM, MYO16, TMEM81, PRRT4, MEP1B, GEMIN8, JCAD, HABP4, COPG2, PTPRG, GDAP1L1, PRPS1, ZNF724, SEPTIN5, B4GALNT3, ACYP1,
MOB3C, LIPA, ARMCX6, KIDINS220, SASH1, IQCE, RFXAP, CLCC1, HPS1, SFXN5, ADGRF3, NCLN

Decreased expression (97):
MAGED1, PLCL1, SLC2A7, PTGER2, ABCC8, CCDC91, PP2D1, GPR34, ADPRHL1, P2RY12, GFY, CD1D, CLSTN1, POLR1E, NPSR1, CIMAP1D, LGR5, GAD1, KCNJ8, TMEM86A, MMP3, PAX6, FOXA2, H4C13, DNAAF8,
PLAAT4, LBHD1, C1orf87, SCRG1, GJA5, IL4I1, RASL10A, TMIGD2, TAPBPL, TF, ZNF831, SCNN1B, CTSS, P2RX3, NYX, ANKS4B, PABPC4L, NOS2, GPR63, KDM2A, TCEAL1, ANKRD7, MSS51, ATR, RUNDC3A,
SETD7, APOM, ZNF672, ZNF526, CLDN19, RUFY2, KBTBD8, GLRX, STK25, TOMM20, TNXB, HNRNPH3, ZNF621, KDSR, BANF1, ATXN2L, COL11A1, TPRKB, NDUFB7, ARHGEF6, COQ5, OXCT1, MIEF1, SPRYD3, SLC2A4,
IFIT1, USP6, UBE2D2, PYGO1, LPAR6, EFHB, COL8A2, COPS7B, SPATC1, ERMAP, SLC38A6, MYH3, ASTE1, BCORL1, ZNF8, DCTN1, YTHDF1, ARIH1, SRP54, TBPL1, GCK, HYCC2

Gene set: PRRX2
paired related homeobox 2. The DNA-associated protein encoded by this gene is a member of the paired family of homeobox proteins. Expression is localized to proliferating fetal fibroblasts and the developing dermal layer, with downregulated expression in adult skin. Increases in expression of this gene during fetal but not adult wound healing suggest a possible role in mechanisms that control mammalian dermal regeneration and prevent formation of scar response to wounding. The expression patterns provide evidence consistent with a role in fetal skin development and a possible role in cellular proliferation. [provided by RefSeq, Jul 2008] (NCBI Entrez Gene Database, 51450)
